Organism: Homo sapiens
Source: Harmonizome dataset LINCS L1000 CMAP CRISPR Knockout Consensus Signatures
Set type: gene perturbation
Association: gene-gene associations by differential expression of gene A following perturbation of gene B
Measurement: gene expression by L1000 assay

Increased expression (250):
EMX2, NUSAP1, TNFSF10, LAMP5, COG7, ENC1, CLDN10, MUC16, NRGN, MEIS1, TARBP1, TRIB2, MAL, COPS7A, SCNN1A, SIX1, LTA4H, CSTA, MECOM, S100A2, RPIA, TBC1D31, MNAT1, NPTX2, SORL1,
IMPDH2, CDH6, ACTA2, CST1, MSLN, ID3, RAI14, HPRT1, DCXR, YBX3, SLC39A8, GALNT14, SLC47A1, SPINT1, CHST15, USP46, ACVR1B, NR2F2, PALLD, TDP1, DEFB1, FXYD2, KIF23, CAMK2N1, ID1,
ENO2, ASRGL1, IFRD2, MAOB, SLC25A6, PLEKHA5, TEAD4, AOX1, RSL1D1, THY1, LAMP3, MDK, IGFBP2, WFDC2, MMP10, UBR7, SNHG32, CENPE, BCAT1, HERC5, PDZD2, DLGAP5, GNAQ, SHCBP1, ETNPPL,
SIX2, CCDC85B, LDB2, BHLHE41, PMM2, AQP3, H1-10, SMCO4, SDC2, HAUS4, FOXN3, GALNT6, DHRS3, TUBA1A, CA12, CCNB1IP1, SPINT2, PPP3CA, ALDH6A1, PRPF4, NOTCH3, CDKN3, H1-0, MYCN, FERMT2,
ATXN1, AK4, HEATR1, NVL, KRT19, MRPS12, ATP5MC2, SLC1A5, CRYM, GMDS, HMGCS1, ITM2C, TNNT1, DERA, RGS4, EIF4EBP1, RFC2, TACSTD2, DOCK4, FAM171A1, RAD51AP1, GCHFR, NMU, EFCAB11, EIF4B,
CARMIL1, PER2, RNASEH2A, NKX2-1, MYL6B, PITPNC1, GUK1, CLEC11A, SLC31A1, EPAS1, INHBA, CMAHP, AHCY, IDH2, OXA1L, COXFA4L2, ADSL, TJP2, EXOSC5, PLCB1, GAS1, SLCO4C1, GLRX5, NCAPD2, PRKCQ,
MEIS2, SPC25, CDH11, CASP7, MYH10, RBM3, SET, KIF20A, BPHL, RNF130, CSRP2, ESD, LIG1, EEF1D, EVI2A, SYT1, SLC2A4RG, PRMT1, ADCY3, FBL, BCR, NPR3, SAV1, ACTN1, ATXN3,
BAMBI, B3GNT2, SLC44A4, CRIP1, RPL14, CXCL12, CCN2, PIP5K1B, PITX1, TMEM38B, NREP, HTRA1, FABP5, ANOS1, FMO3, SKA1, TMPRSS4, SIVA1, NQO2, IL10RB, APEX1, NPY, LRRC17, COL10A1, RMND1,
TMEM160, GUCY1B1, PHB2, EYA2, F2R, ECI2, TRIP10, TP53I3, GYPC, PCTP, AHNAK, TOMM20, BMAL2, ALAD, AEBP1, EPRS1, IFT38, CETN2, TMEM204, HSPD1, ARHGEF10, SELENOW, TGFA, FGFR4, SERPINB6,
SDC1, PHACTR4, MED6, DEPP1, PDZK1, GID8, SNCA, ICAM2, CPVL, CENPF, CD9, EPHB4, MIS18A, PAK1, STATH, CA2, VWF, MYBL2, TCF21, ZFYVE21, TUBD1, FBP1, AZIN1, FST, ASPM

Decreased expression (248):
PCNA, LUM, GRIA2, AZGP1, TENT5A, GOLGA8A, MAP7, AKR1B10, LSM5, CXCL13, MAGEA3, S100B, AKR1C2, ZIC1, SNX7, ZBTB20, MAF, TM4SF1, ZNF160, ANKRD10, ATP8B1, TMEM158, CRYAB, AKR1C1, SCGB2A2,
SCRG1, SCGB1D2, MTCL1, GLS, FBXW12, ABCA8, PHACTR2, CD163, KANK1, BEX1, ALOX5, ABHD3, CDH17, SLC75A1, PIGG, CHI3L1, CCL4, DNAJA3, ETS1, SCD5, DCT, SLC26A3, CALCA, PRAME, GNG12,
PERP, SLC2A6, TPD52, KAT6B, LGALS3BP, SLC7A5, ABAT, SAMSN1, NAMPT, MATN2, RNF128, ATP1B3, POU2AF1, HPGD, HSD17B2, FCGBP, MFGE8, CRABP1, TIMP4, NIT1, SCUBE2, KRT20, SWAP70, SRGN, SOX10,
CHGB, RELN, TMEM45A, EPB41L3, APOD, FOXO1, FABP7, CALR, FGB, TPP1, TUBB2B, GPX2, SLC26A2, RUFY3, ZNF721, FMOD, LONP2, C1QB, PLA2G2A, POSTN, GPATCH8, CHST2, DCHS1, TG, KRT81,
ACSL1, NEAT1, SOX11, IKBKE, OXTR, KRT15, TAOK1, MCUR1, OSBPL10, DSP, SLCO4A1, NDFIP1, SERPINB5, GBP1, TSPO, MT1M, EGR2, C1QA, OLFM4, CACNA1A, USP47, MB, PTP4A1, DIP2A, IL13RA2,
ACADVL, REV3L, S100A8, MBNL2, DYNC1LI2, NAV2, RAD21, WSB1, H2BC12, TALDO1, PLIN2, ACTR3, KIF1A, TRAPPC3, MARCKS, TTC39A, MPZ, PLCXD1, LMBRD1, ROPN1B, ABCB1, HSPB7, PNISR, MET, CEP170,
MS4A1, PRR11, NCAM1, CEACAM7, CHD7, MIA, CAPZA2, TIMP1, SENP6, LGALS8, LRP8, GPNMB, PEG10, TPD52L1, PDIA3, CXCL8, GLRX, AGT, RCAN1, ZG16, TBX3, MXRA5, A2M, MDM2, FGA,
MYO6, IGHMBP2, MIR22HG, DRAP1, SLC25A46, FABP1, CTNND2, DCLK1, STK10, SLC46A3, GRIK2, MOB4, HAUS2, SOD3, CYB5R2, PTP4A3, PLOD2, SECISBP2L, ME1, PCP4, MINK1, DUSP5, IRS2, KRT10, TUBA4A,
TGFBI, COX7A2, PRSS3, PAX5, NES, GPM6B, CHI3L2, EDNRB, ADGRL3, RNPS1, PRKAR1A, SERINC1, GSK3B, PDE8B, CIDEC, ATP6AP2, VPREB3, ALAS1, FTH1, TXNDC9, SELENOP, ACAA2, MMP15, NFAT5, TIPARP,
CCDC86, HSPA6, CCND2, MAEA, COMT, WTAP, PFN2, DHRS2, PFKFB3, CGA, SACM1L, STAM, KRT17, POLR1B, MUC13, COL3A1, GSDMB, NECTIN3, SPEN, CYP1A2, LIPG, SPINK1, TFF3

Gene list: MAP3K13
mitogen-activated protein kinase kinase kinase 13. The protein encoded by this gene is a member of serine/threonine protein kinase family. This kinase contains a dual leucine-zipper motif, and has been shown to form dimers/oligomers through its leucine-zipper motif. This kinase can phosphorylate and activate MAPK8/JNK, MAP2K7/MKK7, which suggests a role in the JNK signaling pathway. [provided by RefSeq, Jul 2008] (NCBI Entrez Gene Database, 9175)
Link: https://ncbi.nlm.nih.gov/gene/9175
